# CNPY3

Organism: Homo sapiens
Source: CM4AI KOLF21J CRISPRi Gene Perturbation Atlas, Harmonizome

Up-regulated genes (228):
ABCA8, ABCC12, ACADL, ACTN3, ADAM2, ADAT3, ADCY2, ADD1, ADH6, AGAP2, AGPAT1, AKAP9, ALPK2, AMDHD2, ANGPTL7, ANKRD1, ANKRD62, AOX1, ASB8, ASCL5, ATOH1, ATOH7, ATP1A4, B3GNT8, BARX2,
BCO1, BIK, BTNL2, C11orf91, C2CD4A, C8orf74, C8orf89, CABCOCO1, CALHM5, CALR3, CAPN10, CARD6, CARMIL3, CCL25, CCNI2, CEP19, CFAP410, CFAP47, CHL1, CHRNA10, CHRNG, CHST5, CIROP, CISH, CLEC5A,
CNGB1, CPLX4, CPT2, CROCC2, CX3CL1, CXCL16, CYB5R1, DDC, DEGS1, DUXB, DYNLT4, EIF4G3, ELMO1, ELOVL3, EN1, EOMES, EPGN, ERICH6B, ESPNL, FAIM2, FAM161B, FANCI, FAT1, FCMR, FMO2,
FUT3, GABRA6, GALP, GATA2, GATA6, GCOM1, GDA, GFI1, GHITM, GIMAP8, GPR142, GPR179, GPR37L1, GPR84, GPX2, GSTT2, H3C13, HAMP, HBB, HCRTR2, HES3, HES7, HLA-DOA, HNF1A, HPD,
HPX, HSP90B1, IL2RA, IRAG1, IRF8, ITGA7, ITGB1BP2, ITPR3, KCNA2, KCNH3, KCNK3, KIF5A, LAPTM5, LCN9, LIMS3, LMX1A, LRGUK, LY6L, MAFF, MBLAC1, MCL1, MEIS1, MGAT4D, MIER2, MLN,
MMP13, MOB3B, MS4A6E, MSX2, MYEF2, MYL10, MYOM3, NEUROD2, NMUR2, NUPR1, OR13A1, OR56A4, OR5A1, OR8A1, OXGR1, P2RX3, PADI3, PAFAH1B1, PARVG, PAX6, PBOV1, PCDH7, PDCD1, PDYN, PHLDB3,
PITX2, PKDREJ, PON1, POPDC2, PPM1J, PPP4R4, PRSS3, PTCD2, PTGER4, PTH1R, RAB7B, RAMP3, RASAL3, RASEF, RCAN2, RGS21, RGS6, RHOXF2, RNASE9, RNF113A, ROPN1L, SAG, SCN2B, SERPINB13, SESN1,
SH2D1B, SHC4, SHISA4, SIM2, SLC23A3, SLC2A7, SLC34A3, SLC35D4, SLC7A9, SMIM31, SMIM41, SP6, SPIC, SPRN, STAB1, SYDE1, SYT5, TADA1, TAS1R1, TAT, TBC1D3I, TBCC, TBXT, TCN1, TDRD6,
TET3, TLR4, TNFRSF11B, TNFRSF9, TNS4, TRAPPC8, TREM2, TRIM24, TSPAN19, TTC5, TWIST1, UCP1, UPK3B, UQCC1, VPS45, VRK2, WFDC13, WIPF2, WNT2B, YJU2, ZACN, ZAP70, ZNF227, ZNF366, ZNF473,
ZNF532, ZNF70, ZNF804B
